Organism: Homo sapiens
Source: Harmonizome dataset CMAP Signatures of Differentially Expressed Genes for Small Molecules
Set type: small molecule perturbation
Association: gene-small molecule associations by differential expression of gene following small molecule perturbation
Measurement: gene expression by microarray

Increased expression (99):
- ACSL4 (acyl-CoA synthetase long chain family member 4)
- ACTR5 (actin related protein 5)
- AMPD3 (adenosine monophosphate deaminase 3)
- ATG16L1 (autophagy related 16 like 1)
- ATP8B2 (ATPase phospholipid transporting 8B2)
- ATP9A (ATPase phospholipid transporting 9A)
- B4GALT7 (beta-1,4-galactosyltransferase 7)
- BMP4 (bone morphogenetic protein 4)
- BORCS6 (BLOC-1 related complex subunit 6)
- CACFD1 (calcium channel flower domain containing 1)
- CASP2 (caspase 2)
- CCDC9 (coiled-coil domain containing 9)
- CDC25C (cell division cycle 25C)
- CDK17 (cyclin dependent kinase 17)
- CDK3 (cyclin dependent kinase 3)
- CEACAM6 (CEA cell adhesion molecule 6)
- CEP164 (centrosomal protein 164)
- CLCN7 (Cl-/H+ antiporter 7)
- CTNS (cystinosin, lysosomal cystine transporter)
- CXXC1 (CXXC finger protein 1)
- DAGLA (diacylglycerol lipase alpha)
- DOK4 (docking protein 4)
- EHMT1 (euchromatic histone lysine methyltransferase 1)
- EIF2AK2 (eukaryotic translation initiation factor 2 alpha kinase 2)
- EIF2S2 (eukaryotic translation initiation factor 2 subunit beta)
- EPOR (erythropoietin receptor)
- ERN1 (endoplasmic reticulum to nucleus signaling 1)
- FAM76A (family with sequence similarity 76 member A)
- GLI3 (GLI family zinc finger 3)
- GLYR1 (glyoxylate reductase 1 homolog)
- GNA13 (G protein subunit alpha 13)
- GPR137 (G protein-coupled receptor 137)
- GRK2 (G protein-coupled receptor kinase 2)
- HEG1 (heart development protein with EGF like domains 1)
- HNRNPU (heterogeneous nuclear ribonucleoprotein U)
- JRK (Jrk helix-turn-helix protein)
- KCNAB1 (potassium voltage-gated channel subfamily A regulatory beta subunit 1)
- KMT5A (lysine methyltransferase 5A)
- LIN7A (lin-7 cell polarity scaffold A)
- LMNA (lamin A/C)
- LPIN1 (lipin 1)
- LRRC61 (leucine rich repeat containing 61)
- LSS (lanosterol synthase)
- MAPKAPK2 (MAPK activated protein kinase 2)
- MAX (MYC associated transcriptional regulator X)
- MBD3 (methyl-CpG binding domain protein 3)
- MET (MET proto-oncogene, receptor tyrosine kinase)
- MST1 (macrophage stimulating 1)
- MYO1F (myosin IF)
- NCR2 (natural cytotoxicity triggering receptor 2)
- NEK9 (NIMA related kinase 9)
- NF1 (neurofibromin 1)
- NF2 (NF2, moesin-ezrin-radixin like (MERLIN) tumor suppressor)
- NFKBIB (NFKB inhibitor beta)
- NOP16 (NOP16 nucleolar protein)
- NPTX2 (neuronal pentraxin 2)
- NPY2R (neuropeptide Y receptor Y2)
- NR2F6 (nuclear receptor subfamily 2 group F member 6)
- ODAD2 (outer dynein arm docking complex subunit 2)
- OSMR (oncostatin M receptor)
- PDLIM7 (PDZ and LIM domain 7)
- PEX14 (peroxisomal biogenesis factor 14)
- PLK3 (polo like kinase 3)
- PPIA (peptidylprolyl isomerase A)
- PRAMEF11 (PRAME family member 11)
- PRDX2 (peroxiredoxin 2)
- PRELID3A (PRELI domain containing 3A)
- PTPN11 (protein tyrosine phosphatase non-receptor type 11)
- RNF122 (ring finger protein 122)
- S100A4 (S100 calcium binding protein A4)
- SCARB2 (scavenger receptor class B member 2)
- SCN1B (sodium voltage-gated channel beta subunit 1)
- SERPINA1 (serpin family A member 1)
- SFTPB (surfactant protein B)
- SFXN3 (sideroflexin 3)
- SH2D3A (SH2 domain containing 3A)
- SIPA1L3 (signal induced proliferation associated 1 like 3)
- SLC1A7 (solute carrier family 1 member 7)
- SOCS1 (suppressor of cytokine signaling 1)
- SPAG4 (sperm associated antigen 4)
- SPOCK2 (SPARC (osteonectin), cwcv and kazal like domains proteoglycan 2)
- SPTLC2 (serine palmitoyltransferase long chain base subunit 2)
- SREBF2 (sterol regulatory element binding transcription factor 2)
- SRSF1 (serine and arginine rich splicing factor 1)
- SS18 (SS18 subunit of BAF chromatin remodeling complex)
- SVEP1 (sushi, von Willebrand factor type A, EGF and pentraxin domain containing 1)
- TMOD1 (tropomodulin 1)
- TP53I11 (tumor protein p53 inducible protein 11)
- TRIM25 (tripartite motif containing 25)
- TTLL5 (tubulin tyrosine ligase like 5)
- VDAC3 (voltage dependent anion channel 3)
- WFDC2 (WAP four-disulfide core domain 2)
- ZBTB17 (zinc finger and BTB domain containing 17)
- ZFTRAF1 (zinc finger TRAF-type and ring finger containing 1)
- ZHX3 (zinc fingers and homeoboxes 3)
- ZNF133 (zinc finger protein 133)
- ZNF350 (zinc finger protein 350)
- ZNF609 (zinc finger protein 609)
- ZNF639 (zinc finger protein 639)

Decreased expression (99):
ABCC4, ADRA2C, AEN, ANKS1A, ANXA2P3, ARFGAP1, ATAD3A, BAP1, BPHL, C5, CASK, CBR4, CEMIP2, CHML, CLDN15, CLUHP3, CNNM4, CRISPLD2, CRLF3, CWC25, DAP, DBR1, DCAF17, DHX57, DNA2,
DNM1, DTWD1, E2F6, EEF2KMT, ETAA1, EVPL, FBXL15, FBXO5, GALNT14, GLCE, GRWD1, GTPBP2, GUSBP3, GYS1, HILPDA, IFI6, INPP5E, ITGAV, JADE3, KLHL12, KLHL36, KRABD4, LINC00339, LOC100272216, LOC100287590,
LZTFL1, MAP3K20, MCUB, MELK, MGST3, MIPEP, MKLN1, MTERF1, NALF2, NHEJ1, NME6, P2RY6, PAQR6, PILRB, POLR1G, PTBP2, PTPRU, PUS7L, PYGB, RIBC2, RNF130, RNFT2, RPL39L, RUFY2, SALL2,
SAV1, SCAMP4, SCUBE2, SFT2D2, SH3BGR, SLC19A2, SLC39A14, SLC46A3, SLC6A14, SNX6, SSNA1, TAF5L, TBCC, TMEM168, TRAPPC2, TTF2, UBP1, XRCC3, YTHDF3, ZFP69B, ZNF140, ZNF668, ZNF721, ZW10

Set: betamethasone-5328
